# CPC006 CORL23 6H-importazole-60.0

Organism: Homo sapiens
Source: Enrichr library LINCS L1000 Chem Pert
Set type: genes differentially expressed after treatment with a drug or compound
Resource: https://clue.io/

Up-regulated or higher (112):
- SSTR3 (somatostatin receptor 3)
- RASGRF1 (Ras protein specific guanine nucleotide releasing factor 1)
- C11orf71 (chromosome 11 open reading frame 71)
- ZZEF1 (zinc finger ZZ-type and EF-hand domain containing 1)
- ZNHIT2 (zinc finger HIT-type containing 2)
- HEMK1 (HemK methyltransferase 1, mitochondrial release factors N(5)-glutamine)
- HLF (HLF transcription factor, PAR bZIP family member)
- AGRN (agrin)
- GZMH (granzyme H)
- ZNF93 (zinc finger protein 93)
- MAIP1 (matrix AAA peptidase interacting protein 1)
- POLR1HASP (POLR1H antisense, pseudogene)
- PLCB3 (phospholipase C beta 3)
- NR0B2 (nuclear receptor subfamily 0 group B member 2)
- NR0B1 (nuclear receptor subfamily 0 group B member 1)
- FXYD5 (FXYD domain containing ion transport regulator 5)
- ARL6IP1 (ARL6 interacting reticulophagy regulator 1)
- DYNC1LI1 (dynein cytoplasmic 1 light intermediate chain 1)
- ZNRF4 (zinc and ring finger 4)
- SLC29A1 (solute carrier family 29 member 1 (Augustine blood group))
- PODNL1 (podocan like 1)
- SLC26A1 (solute carrier family 26 member 1)
- ZP2 (zona pellucida glycoprotein 2)
- SLC27A3 (solute carrier family 27 member 3)
- ERC2 (ELKS/RAB6-interacting/CAST family member 2)
- TMT1A (thiol methyltransferase 1A)
- ATP2B3 (ATPase plasma membrane Ca2+ transporting 3)
- BID (BH3 interacting domain death agonist)
- AKR1C1 (aldo-keto reductase family 1 member C1)
- NFIB (nuclear factor I B)
- CREB3L1 (cAMP responsive element binding protein 3 like 1)
- KCNJ12 (potassium inwardly rectifying channel subfamily J member 12)
- CDC45 (cell division cycle 45)
- RRP12 (ribosomal RNA processing 12 homolog)
- ZNF783 (zinc finger protein 783)
- APOE (apolipoprotein E)
- TRIM13 (tripartite motif containing 13)
- UBQLN2 (ubiquilin 2)
- LAMB4 (laminin subunit beta 4)
- GPC1 (glypican 1)
- FBXO46 (F-box protein 46)
- NOL3 (nucleolar protein 3)
- AP2S1 (adaptor related protein complex 2 subunit sigma 1)
- ZYX (zyxin)
- DERA (deoxyribose-phosphate aldolase)
- ZSCAN12 (zinc finger and SCAN domain containing 12)
- POLE2 (DNA polymerase epsilon 2, accessory subunit)
- OPLAH (5-oxoprolinase, ATP-hydrolysing)
- ZNF79 (zinc finger protein 79)
- ZNHIT1 (zinc finger HIT-type containing 1)
- ATG9A (autophagy related 9A)
- RREB1 (ras responsive element binding protein 1)
- H4C4 (H4 clustered histone 4)
- NTRK2 (neurotrophic receptor tyrosine kinase 2)
- MNAT1 (MNAT1 component of CDK activating kinase)
- RFPL2 (ret finger protein like 2)
- EPOR (erythropoietin receptor)
- AQP1 (aquaporin 1 (Colton blood group))
- IFNA2 (interferon alpha 2)
- RMC1 (regulator of MON1-CCZ1)
- FUS (FUS DNA/RNA binding protein)
- RGS5 (regulator of G protein signaling 5)
- CYSLTR2 (cysteinyl leukotriene receptor 2)
- GYS1 (glycogen synthase 1)
- COLGALT2 (collagen beta(1-O)galactosyltransferase 2)
- P2RY14 (purinergic receptor P2Y14)
- ZNHIT3 (zinc finger HIT-type containing 3)
- MRPL19 (mitochondrial ribosomal protein L19)
- BAP1 (BRCA1 associated deubiquitinase 1)
- HYMAI (hydatidiform mole associated and imprinted)
- ZPBP (zona pellucida binding protein)
- RHOV (ras homolog family member V)
- CASP10 (caspase 10)
- SIKE1 (suppressor of IKBKE 1)
- ZNF839 (zinc finger protein 839)
- GLRA2 (glycine receptor alpha 2)
- SLC22A1 (solute carrier family 22 member 1)
- P4HTM (prolyl 4-hydroxylase, transmembrane)
- ZNHIT6 (zinc finger HIT-type containing 6)
- HEBP1 (heme binding protein 1)
- CDC40 (cell division cycle 40)
- CD84 (CD84 molecule)
- BNIP3L (BCL2 interacting protein 3 like)
- ZSCAN16 (zinc finger and SCAN domain containing 16)
- GAPDH (glyceraldehyde-3-phosphate dehydrogenase)
- RASA1 (RAS p21 protein activator 1)
- COPZ2 (coat protein complex I subunit zeta 2)
- RFX1 (regulatory factor X1)
- PRCP (prolylcarboxypeptidase)
- HADHA (hydroxyacyl-CoA dehydrogenase trifunctional multienzyme complex subunit alpha)
- CALM1 (calmodulin 1)
- DRD1 (dopamine receptor D1)
- ZNF84 (zinc finger protein 84)
- HERC6 (HECT and RLD domain containing E3 ubiquitin protein ligase family member 6)
- ZRSR2 (zinc finger CCCH-type, RNA binding motif and serine/arginine rich 2)
- OPRM1 (opioid receptor mu 1)
- UBE2C (ubiquitin conjugating enzyme E2 C)
- CCNF (cyclin F)
- CDC14A (cell division cycle 14A)
- DDX60 (DExD/H-box helicase 60)
- HLTF (helicase like transcription factor)
- RPL18 (ribosomal protein L18)
- DCLK1 (doublecortin like kinase 1)
- ZNF787 (zinc finger protein 787)
- SLC25A46 (solute carrier family 25 member 46)
- GRB10 (growth factor receptor bound protein 10)
- SOX11 (SRY-box transcription factor 11)
- EDA2R (ectodysplasin A2 receptor)
- SLC3A2 (solute carrier family 3 member 2)
- PLXNA1 (plexin A1)
- ADCYAP1 (adenylate cyclase activating polypeptide 1)
- ITCH (itchy E3 ubiquitin protein ligase)

Down-regulated or lower (75):
- INF2 (inverted formin 2)
- GP1BA (glycoprotein Ib platelet subunit alpha)
- PRUNE1 (prune exopolyphosphatase 1)
- AGK (acylglycerol kinase)
- MIA2 (MIA SH3 domain ER export factor 2)
- GOSR1 (golgi SNAP receptor complex member 1)
- ASPH (aspartate beta-hydroxylase)
- SLC35A1 (solute carrier family 35 member A1)
- GABRR2 (gamma-aminobutyric acid type A receptor subunit rho2)
- COQ8A (coenzyme Q8A)
- CLTB (clathrin light chain B)
- ATXN1 (ataxin 1)
- LAPTM4A (lysosomal protein transmembrane 4 alpha)
- ALDH4A1 (aldehyde dehydrogenase 4 family member A1)
- RUVBL1 (RuvB like AAA ATPase 1)
- FTSJ1 (FtsJ RNA 2'-O-methyltransferase 1)
- LLPH (LLP homolog, long-term synaptic facilitation factor)
- AKR1A1 (aldo-keto reductase family 1 member A1)
- CD81 (CD81 molecule)
- ATP2A3 (ATPase sarcoplasmic/endoplasmic reticulum Ca2+ transporting 3)
- COPS8 (COP9 signalosome subunit 8)
- ECPAS (Ecm29 proteasome adaptor and scaffold)
- EAF2 (ELL associated factor 2)
- CALY (calcyon neuron specific vesicular protein)
- GPRASP3 (G protein-coupled receptor associated sorting protein family member 3)
- ANKRD10 (ankyrin repeat domain 10)
- DTX2 (deltex E3 ubiquitin ligase 2)
- COPB2 (coat protein complex I subunit beta 2)
- CD163 (CD163 molecule)
- DDB1 (damage specific DNA binding protein 1)
- CDC14A (cell division cycle 14A)
- CFLAR (CASP8 and FADD like apoptosis regulator)
- ACSF2 (acyl-CoA synthetase family member 2)
- CRIPT (CXXC repeat containing interactor of PDZ3 domain)
- ABCB8 (ATP binding cassette subfamily B member 8)
- ERLIN1 (ER lipid raft associated 1)
- KIAA0319L (KIAA0319 like)
- STX4 (syntaxin 4)
- CFAP410 (cilia and flagella associated protein 410)
- PTPN13 (protein tyrosine phosphatase non-receptor type 13)
- GIT2 (GIT ArfGAP 2)
- TFEB (transcription factor EB)
- ATP2C1 (ATPase secretory pathway Ca2+ transporting 1)
- CEP68 (centrosomal protein 68)
- RAC2 (Rac family small GTPase 2)
- BCAR3 (BCAR3 adaptor protein, NSP family member)
- H2BC8 (H2B clustered histone 8)
- CTSG (cathepsin G)
- ACAA2 (acetyl-CoA acyltransferase 2)
- CLU (clusterin)
- COPZ1 (coat protein complex I subunit zeta 1)
- NRIP1 (nuclear receptor interacting protein 1)
- COX7A2 (cytochrome c oxidase subunit 7A2)
- SYTL2 (synaptotagmin like 2)
- LGR4 (leucine rich repeat containing G protein-coupled receptor 4)
- DEFB1 (defensin beta 1)
- AKIRIN2-AS1
- FERMT2 (FERM domain containing kindlin 2)
- EHBP1 (EH domain binding protein 1)
- CENPC (centromere protein C)
- ING1 (inhibitor of growth family member 1)
- BCR (BCR activator of RhoGEF and GTPase)
- SKA1 (spindle and kinetochore associated complex subunit 1)
- COX7B (cytochrome c oxidase subunit 7B)
- ENSA (endosulfine alpha)
- STEAP1B (STEAP family member 1B)
- TJAP1 (tight junction associated protein 1)
- MTCL1 (microtubule crosslinking factor 1)
- FLJ42627 (uncharacterized LOC645644)
- HDC (histidine decarboxylase)
- PHKG2 (phosphorylase kinase catalytic subunit gamma 2)
- LYST (lysosomal trafficking regulator)
- HES1 (hes family bHLH transcription factor 1)
- PRKCI (protein kinase C iota)
- ATP6V0C (ATPase H+ transporting V0 subunit c)
